Gene set: Venlafaxine-320 mg/kg in Water-Rat-Liver-5d
Species: Rattus norvegicus
Database: Enrichr library DrugMatrix
Set type: genes differentially expressed in rat or human cells and tissues after a compound
Resource: https://ntp.niehs.nih.gov/drugmatrix/

Up-regulated or higher (309):
A2m, Acaa2, Acadm, Acly, Acsl1, Acsl4, Acta2, Adora3, Adtrp, Auh, Ahcy, Akap4, Akr1c14, Akr1d1, Alcam, Ammecr1l, Apoa2, Apoe, Arf5, As3mt, Asgr2, Tat, Atp1b1, Atp5f1c, Atp5mc1,
Atp5mf, Atp6v0b, Avpr1a, Azgp1, Baat, Bckdhb, Bri3, C1qbp, C4bpa, C4bpb, C5h1orf174, C5l1, Canx, Cast, Ccdc12, Cd302, Cdc50a, Cdkn1a, Cdo1, Cebpa, Cept1, Cfap20, Cfi, Chka, Cisd1,
Cmbl, Cmc1, Cmpk1, Cnppd1, Col4a1, Comt, Cops9, Cox5a, Cpb2, Cstb, Ctsl, Cxcl1, Cyb5a, Cycs, Cyp1a2, Cyp2a2, Cyp2c11, Cyp2c22, Cyp2c6, Cyp2e1, Cyp3a18, Cyp3a23-3a1, Cyp51, Cyp7a1, Degs1,
Dennd5a, Dhtkd1, Dmgdh, Dnaja2, Dnajc3, Dnase1l3, Uox, Dstn, Dusp11, Ebp, Ebpl, Ece1, Echdc2, Echs1, Eci3, Ehhadh, Eif4a1, Eif5, Emc3, Enc1, Ephx1, Etf1, Ethe1, F5, Fabp1,
Fahd2a, Fasn, Fgb, Fgf9, Fkbp1a, Fmc1, Fmo3, Fmo5, Ftcd, Fth1, Fyttd1, Gamt, Glyatl2, Gnpnat1, Grpel1, Gsta3, Hacl1, Hadh, Hadhb, Herpud1, Hhex, Hmga2, Hmox1, Hnrnpk, Hp,
Hprt1, Hsd17b10, Hsd17b12, Hsd17b6, Hsd3b7, Hspb8, Hspe1, Icam1, Il1rap, Il6r, Ilk, Impa1, Itpa, Ivns1abp, Kat2b, Khk, Pnp, Lamp2, Lamtor2, Lcat, LOC120101643, LOC679725, Lrp11, Lrrc57, Lurap1l,
Mat1a, Mat2b, Mbl1, Mfsd2a, Mgat2, Mgmt, Mgst1, Micos10, Mif, Mpc1, Mrpl16, Mrpl32, Mrpl43, Mrpl9, Mrps31, Mtarc1, Mtss1, Myh9, Ndfip1, Ndufa5, Ndufb11, Ndufs2, Nedd4l, Nek7, Nifk,
Nipsnap3a, Nit2, Nlgn2, Nme1, Nob1, Npm1, Nr1d2, Nrbp2, Nsun2, Nudt4, Nupr1, Orm1, Os9, P4hb, Parp16, Pbld1, Pdcd2, Pdia4, Pdk1, Pdk4, Pecr, Pef1, Pfkfb1, Pgcka1, Pgrmc1,
Phb2, Pkp2, Plrg1, Pnpla2, Pnrc2, Polg2, Pon1, Popdc2, Ppa1, Prdx1, Prdx4, Proc, Prodh1, Psmb3, Psmb4, Pxmp4, Rab11a, Rab5if, Ran, Rapgef5, Rbm39, Rdh16, Retreg1, Rnf139, Rnf5,
Rnls, Rpl10, Rpl10a, Rpl23, Rpl39, Rps10, Rps11, Rps15, Rps17, Rps19, Rps20, Rps6, Rpsa, Rsl1d1, Sar1b, Sc5d, Scp2, Sdcbp, Sdf4, Sdhd, Sds, Sec22b, Sec23b, Sephs1, Sephs2,
Septin2, Serpina10, Serpina3c, Serpina3m, Serpina3n, Slc27a2, Slc2a2, Slc37a4, Slc38a2, Slco1a1, Slco2b1, Smim7, Snrnp25, Snx5, Sod1, Sod2, Spag9, Srsf11, Ssr2, Ssr3, Stat3, Suclg1, SULT1C1, Tfrc, Tgoln2,
Timm10, Timm13, Timm23, Timm8a1, Tm4sf4, Tmed2, Tmem11, Tmem205, Tmem223, Tmem256, Tmem50a, Tmem53, Tmt1a, Tnfrsf9, Tnfsf12, Tpm4, Tram1, Trappc6a, Trir, Txn1, Txndc12, Uba2, Ube2b, Ube2g2, Ugt2b15,
Uqcrc2, Use1, Vkorc1, Vmp1, Vps29, Ybx1, Zfand6, Zfp189, Zfp354a

Down-regulated or lower (291):
Rhot1 Nudt18 Arhgef19 Pigr Txndc15 Hal Rbis Plk2 Jun Msrb1 S100a16 Fads2 Ppp1r3c Mtarc2 Uqcrh Stac3 Ctnnbl1 Rnase4 Ibsp Ttn Klkb1 Rnaset2 Cops6 Nsdhl Tpp1
Tmed7 RGD1309362 Nfe2l2 Grn Dab2ip Rcl1 Acadl Helz2 Apoa1 Plpp3 Dram2 Acads Fos Fetub Arl6ip5 Zfp644 Wfdc2 Cyp2f4 Xylb Acss2 RGD1565157 Rpl32 Acp2 Rpl6 LOC100125365
Pck1 Tcp1 Cd74 Fcgrt Acsm2 Arap1 Creld2 Tmpo Tspan31 Serpind1 C3 Nrep Ephx2 Pitpnb Rdh7 Amfr Pmpca Gbe1 Itih3 Ubl3 Atp5mc3 Churc1 Akr7a3 Asgr1 Depp1
Serp1 Lypla2 Stard10 Abhd2 Cdip1 Fabp7 Cisd3 Eef1b2 Gars1 Mvk Dhrs1 Dpyd Ugp2 Apoa5 Zfp36l1 Clic2 Gabarap Urah Babam2 Inmt Snw1 Cdc42 Selenbp1 Man1a1 Pmvk
Ltbp4 Ip6k1 Osgin1 C18h18orf32 Vegfa Ndufb5 G0s2 Ddc Pkig Slc10a1 Psmg1 Manf Hsd17b2 Son Ca3 Fbxo9 Swi5 Ldhd C13h1orf115 Vtn Clpx Insig2 Gc Tst C1qa
Napa Abcb6 Esd Sult2a1 Erlin1 Cpt1a Dnajc15 Fads1 Mrps12 Cyp4f6 Amacr Csad Slc22a18 Ldhal1 Upb1 Hao2 Lamp1 Reep6 Yipf1 Wbp2 Adh1c Ei24 Cp Alas2 Glul
Ssx2ip Oaf Crot Rida Dnpep Inhbe Cd63 Tyrobp Eif4e Nr1h3 Rdm1 Ets2 Hbs1l Sult1a1 Alad Pdia5 Rps8 Tmem176a C9 Cox7b Slc25a30 Tmed9 Ankrd46 Stt3b F10
Msmo1 Cops2 Mrps24 Cpn1 Fcna Atp5po Pts Tprg1l Cideb Tmem14c Kcna2 LOC685548 Hnrnpm RGD1564906 Apoc1 Rbp1 Bud31 Fbxo7 Smad5 Tpt1 Slc34a2 Ncln Luc7l2 Psma6 Plpp2
Ppdpf Slc25a25 Pdia3 Abca8a Hibadh Eif5b-ps1 Clk4 Retsat Phlda3 Pfdn5 C1qb Hspa5 Hrg Atp5f1a Gys2 Ikzf5 Perp Septin9 Immt Aldh3a2 Mrps5 G6pc1 Arg1 Gsta2 Rbpms2
Pabir1 Tubb4b Spp2 Map2k5 Ccl6 Ndufs7 Dynll1 Xpo1 Cavin3 Gucy1b2 Gstm1 Fbxw5 Hspa8 Xpo7 Lrpprc St3gal6 Prph Tent2 Tmem97 Gsap Smap2 Vdac2 Urod Banf1 Grhpr
Ldha Dgat2 Alb Haao Rarres2 Nr1h4 Psmd4 Mpp1 Mrps16 Ces1e Cxcl12 Ctdsp1 Nomo1 Tsc22d1 Larp4b Nit1 Dus1l Carhsp1 Shmt2 Fdft1 Sult1e1 Dpys Tmem150a Rcbtb2 Sparc
Notch2 Mpst Abcc6 Atp5mc2 Lman1 Gadd45gip1 Rfc1 Rrp7a Mterf4 Serping1 Ssna1 Mogs Acsl5 Pgap6 Gdi2 Creg1
